Organism: Homo sapiens
Source: Harmonizome dataset Tahoe Therapeutics Tahoe 100M Perturbation Atlas
Set type: drug perturbation
Association: gene-drug perturbation associations by differential expression of gene following drug perturbation
Measurement: gene expression by RNA-seq

Increased expression (100):
- HSP90B1 (heat shock protein 90 beta family member 1)
- HSPA5 (heat shock protein family A (Hsp70) member 5)
- MBNL2 (muscleblind like splicing regulator 2)
- BTBD9 (BTB domain containing 9)
- RNF43 (ring finger protein 43)
- P4HA1 (prolyl 4-hydroxylase subunit alpha 1)
- GFPT1 (glutamine--fructose-6-phosphate transaminase 1)
- PRELID2 (PRELI domain containing 2)
- IFNGR1 (interferon gamma receptor 1)
- FNDC3A (fibronectin type III domain containing 3A)
- CANX (calnexin)
- RHOBTB3 (Rho related BTB domain containing 3)
- RUNX1 (RUNX family transcription factor 1)
- UBR2 (ubiquitin protein ligase E3 component n-recognin 2)
- PDIA3 (protein disulfide isomerase family A member 3)
- ZMYM2 (zinc finger MYM-type containing 2)
- PHF3 (PHD finger protein 3)
- SNTB1 (syntrophin beta 1)
- HDLBP (high density lipoprotein binding protein)
- COG6 (component of oligomeric golgi complex 6)
- PCK1 (phosphoenolpyruvate carboxykinase 1)
- CALR (calreticulin)
- NRIP1 (nuclear receptor interacting protein 1)
- FAT1 (FAT atypical cadherin 1)
- TXNIP (thioredoxin interacting protein)
- MCTP2 (multiple C2 and transmembrane domain containing 2)
- SEC24D (SEC24 homolog D, COPII component)
- ATP2C2 (ATPase secretory pathway Ca2+ transporting 2)
- B4GALT5 (beta-1,4-galactosyltransferase 5)
- PIK3C2A (phosphatidylinositol-4-phosphate 3-kinase catalytic subunit type 2 alpha)
- DNAJC3 (DnaJ heat shock protein family (Hsp40) member C3)
- GOLGB1 (golgin B1)
- PDIA4 (protein disulfide isomerase family A member 4)
- PGK1 (phosphoglycerate kinase 1)
- UBAC2 (UBA domain containing 2)
- ERRFI1 (ERBB receptor feedback inhibitor 1)
- AKAP9 (A-kinase anchoring protein 9)
- PJA2 (praja ring finger ubiquitin ligase 2)
- DHRS3 (dehydrogenase/reductase 3)
- UTY (ubiquitously transcribed tetratricopeptide repeat containing, Y-linked)
- EHF (ETS homologous factor)
- HIVEP3 (HIVEP zinc finger 3)
- AHNAK (AHNAK nucleoprotein)
- PDK3 (pyruvate dehydrogenase kinase 3)
- AHI1 (Abelson helper integration site 1)
- GOLGA2 (golgin A2)
- AOPEP (aminopeptidase O (putative))
- ERCC5 (ERCC excision repair 5, endonuclease)
- COPA (coat protein complex I subunit alpha)
- RASSF6 (Ras association domain family member 6)
- DDX17 (DEAD-box helicase 17)
- RNF149 (ring finger protein 149)
- PTEN (phosphatase and tensin homolog)
- ESRP1 (epithelial splicing regulatory protein 1)
- USP3 (ubiquitin specific peptidase 3)
- SCD (stearoyl-CoA desaturase)
- OGA (O-GlcNAcase)
- ENO1 (enolase 1)
- NEBL (nebulette)
- ERO1A (endoplasmic reticulum oxidoreductase 1 alpha)
- KDM3A (lysine demethylase 3A)
- TM9SF2 (transmembrane 9 superfamily member 2)
- COPB1 (coat protein complex I subunit beta 1)
- PHC3 (polyhomeotic homolog 3)
- MINDY2 (MINDY lysine 48 deubiquitinase 2)
- HELZ (helicase with zinc finger)
- HYOU1 (hypoxia up-regulated 1)
- USPL1 (ubiquitin specific peptidase like 1)
- GOLGA4 (golgin A4)
- SSR1 (signal sequence receptor subunit 1)
- MEIS2 (Meis homeobox 2)
- UBL3 (ubiquitin like 3)
- TTC3 (tetratricopeptide repeat domain 3)
- LCORL (ligand dependent nuclear receptor corepressor like)
- GBE1 (1,4-alpha-glucan branching enzyme 1)
- BNIP3L (BCL2 interacting protein 3 like)
- SORBS1 (sorbin and SH3 domain containing 1)
- ZNF148 (zinc finger protein 148)
- LMAN1 (lectin, mannose binding 1)
- MXI1 (MAX interactor 1, dimerization protein)
- ESYT2 (extended synaptotagmin 2)
- UBR5 (ubiquitin protein ligase E3 component n-recognin 5)
- SEL1L (SEL1L adaptor subunit of SYVN1 ubiquitin ligase)
- RNF145 (ring finger protein 145)
- LHFPL2 (LHFPL tetraspan subfamily member 2)
- SUCO (SUN domain containing ossification factor)
- TRPC4AP (transient receptor potential cation channel subfamily C member 4 associated protein)
- ARFGEF2 (ARF guanine nucleotide exchange factor 2)
- RAPGEF1 (Rap guanine nucleotide exchange factor 1)
- HGD (homogentisate 1,2-dioxygenase)
- DENND4C (DENN domain containing 4C)
- METTL15 (methyltransferase 15, mitochondrial 12S rRNA N4-cytidine)
- IL20RA (interleukin 20 receptor subunit alpha)
- TMED2 (transmembrane p24 trafficking protein 2)
- GRAMD2B (GRAM domain containing 2B)
- MON2 (MON2 regulator of endosome-to-Golgi trafficking)
- YEATS2 (YEATS domain containing 2)
- ACBD3 (acyl-CoA binding domain containing 3)
- PCCA (propionyl-CoA carboxylase subunit alpha)
- BIRC6 (baculoviral IAP repeat containing 6)

Decreased expression (100):
RNF213, EPSTI1, EGR1, ANXA2, VCL, LMO7, MACC1, RIGI, STAT1, AREG, SP100, RAB7A, INTS6, MX1, C6orf132, ERBIN, TJP1, STS, MX2, MYO1E, PLSCR1, DNAJC15, EZR, CYP3A5, RSAD2,
AKAP13, GMDS, TPT1, EPS8, NFAT5, B2M, CCNL1, LOC102724023, VMP1, ZSWIM6, HCN1, IFIT3, ZNF292, JUN, CHST11, IFI6, EFNB2, RABGAP1L, FOS, DDX60L, ARIH1, MCTP1, PERP, PTMA, BCL2L1,
STAT3, EXT1, TSHZ2, CTNNB1, SYNE2, XAF1, ITGA6, MCL1, LYZ, PMP22, LCN2, TMC5, EIF2AK2, TNS4, TNFRSF21, KLF6, NABP1, TMSB10, BAIAP2L1, PTPN12, UBAP2, TM4SF19, ZNFX1, SQSTM1, SHB,
LAMA4, HSP90AA1, OAS3, SPATA13, IFIT2, DGKH, BLZF1, TUFT1, MAP7, DUSP10, CLDN4, FOSL1, ACTG1, ANKRD10, NT5C2, LPP, PARP14, PRKCA, PLAUR, CATSPERB, INPP4B, YWHAZ, DDIT3, CTNNA1, IRS2

Set: Bendamustine_COLO 205
Bendamustine perturbation in COLO 205 cell line (Tahoe Therapeutics)
